Set: monorden-4443
Species: Homo sapiens
Database: Enrichr library Old CMAP
Set type: genes differentially expressed after treatment with a drug or compound
Resource: http://www.broadinstitute.org/cmap/

Up-regulated or higher (100):
CD52 CHRDL1 SP110 MS4A1 GP1BA OMD HOXC11 SYCP1 KRT6A EYA3 RUNX1T1 HSPH1 ABCC9 VPS9D1 P4HA2 AGRN EHD2 ZMAT4 NPPA SOX2 NCF4 EYA4 CACNA1I HMOX1 FYB1
CFAP70 KCNK15 TGM2 ZFP64 CRB1 SRC EDN1 DNAJA1 ESR1 LOC100134713 DOK3 KCNJ5 HSPB8 CELSR3 CPLANE1 SSX3 G6PC2 RPS4Y1 ACTN2 RGCC PTGIS HSPA1A PIP5K1A NEAT1 TBC1D1
LOC282997 TAT RS1 CDHR1 TCP10L3 CD101 CAMSAP1 ABCG2 TPM1 PXDC1 GLYR1 CRH PDZD2 ARVCF ELN BMP10 APOBEC1 KMT2D GLI2 HUWE1 CEBPD NDUFB7 PLCG1 NOTCH3 TBCD
CORO1A N4BP2L1 TFAP2B CLDN18 ETS1 IRF4 AFDN SMG7 ALOX5AP GPLD1 CRY2 CCDC134 LRTM1 TNFSF10 STAT2 OBSL1 SCN4A HSPA4L MED16 PKD1L1-AS1 RRP12 RFPL2 IL7R OXTR KCNH2

Down-regulated or lower (100):
- ACKR3 (atypical chemokine receptor 3)
- ADAM8 (ADAM metallopeptidase domain 8)
- ADGRB2 (adhesion G protein-coupled receptor B2)
- AURKC (aurora kinase C)
- BCL11B (BCL11 transcription factor B)
- C1R (complement C1r)
- C8orf44 (chromosome 8 putative open reading frame 44)
- CCDC121 (coiled-coil domain containing 121)
- CEBPA (CCAAT enhancer binding protein alpha)
- CENPO (centromere protein O)
- CEP295 (centrosomal protein 295)
- CES3 (carboxylesterase 3)
- CFAP44 (cilia and flagella associated protein 44)
- CISH (cytokine inducible SH2 containing protein)
- CLN6 (CLN6 transmembrane ER protein)
- CNTNAP3B (contactin associated protein family member 3B)
- COL9A3 (collagen type IX alpha 3 chain)
- CWF19L1 (CWF19 like cell cycle control factor 1)
- DBF4B (DBF4B-CDC7 kinase regulatory subunit)
- DBNDD1 (dysbindin domain containing 1)
- DDN (dendrin)
- DEPDC5 (DEP domain containing 5, GATOR1 subcomplex subunit)
- DLK2 (delta like non-canonical Notch ligand 2)
- DNAJA4 (DnaJ heat shock protein family (Hsp40) member A4)
- DUSP9 (dual specificity phosphatase 9)
- EPN3 (epsin 3)
- ERCC2 (ERCC excision repair 2, TFIIH core complex helicase subunit)
- FLJ10213
- FRMD1 (FERM domain containing 1)
- GIT1 (GIT ArfGAP 1)
- GPRASP1 (G protein-coupled receptor associated sorting protein 1)
- GTF2A1 (general transcription factor IIA subunit 1)
- H2AC11 (H2A clustered histone 11)
- H2AJ (H2A.J histone)
- H4C3 (H4 clustered histone 3)
- HDAC11 (histone deacetylase 11)
- HERC6 (HECT and RLD domain containing E3 ubiquitin protein ligase family member 6)
- HNRNPA3P1 (heterogeneous nuclear ribonucleoprotein A3 pseudogene 1)
- HOXA4 (homeobox A4)
- HOXB2 (homeobox B2)
- HOXC5 (homeobox C5)
- HROB (homologous recombination factor with OB-fold)
- IFNAR1 (interferon alpha and beta receptor subunit 1)
- IL11RA (interleukin 11 receptor subunit alpha)
- IL1RAPL2 (interleukin 1 receptor accessory protein like 2)
- IL33 (interleukin 33)
- INO80D (INO80 complex subunit D)
- KRT8P12 (keratin 8 pseudogene 12)
- LINC00597 (long independently transcribed non-coding RNA 597)
- LINC01963 (long independently transcribed non-coding RNA 1963)
- LMTK1 (lemur tail kinase 1)
- LOC100288640
- LOC100288941
- LOC729991
- LRRC37A4P (leucine rich repeat containing 37 member A4, pseudogene)
- LYPD3 (LY6/PLAUR domain containing 3)
- MAP3K20 (mitogen-activated protein kinase kinase kinase 20)
- MRM1 (mitochondrial rRNA methyltransferase 1)
- MTCP1 (mature T cell proliferation 1)
- MVD (mevalonate diphosphate decarboxylase)
- NCALD (neurocalcin delta)
- NFKBIB (NFKB inhibitor beta)
- NPFFR1 (neuropeptide FF receptor 1)
- NSUN6 (NOP2/Sun RNA methyltransferase 6)
- NTSR1 (neurotensin receptor 1)
- NUP62CL (nucleoporin 62 C-terminal like)
- ORC1 (origin recognition complex subunit 1)
- PACC1 (proton activated chloride channel 1)
- PACS1 (phosphofurin acidic cluster sorting protein 1)
- PGGT1B (protein geranylgeranyltransferase type I subunit beta)
- PMCH (pro-melanin concentrating hormone)
- PRKAR2B (protein kinase cAMP-dependent type II regulatory subunit beta)
- PRKG2 (protein kinase cGMP-dependent 2)
- QSER1 (glutamine and serine rich 1)
- RNF126P1 (ring finger protein 126 pseudogene 1)
- ROM1 (retinal outer segment membrane protein 1)
- RPGRIP1L (RPGRIP1 like)
- RSPH14 (radial spoke head 14 homolog)
- RUNX1-IT1 (RUNX1 intronic transcript 1)
- SOSTDC1 (sclerostin domain containing 1)
- STAG3 (STAG3 cohesin complex component)
- SULT2B1 (sulfotransferase family 2B member 1)
- SYT17 (synaptotagmin 17)
- TAF15 (TATA-box binding protein associated factor 15)
- TAGLN3 (transgelin 3)
- TAOK1 (TAO kinase 1)
- THRAP3 (thyroid hormone receptor associated protein 3)
- TRIM45 (tripartite motif containing 45)
- TRIM9 (tripartite motif containing 9)
- TSNAXIP1 (translin associated factor X interacting protein 1)
- TUBA4B (tubulin alpha 4b)
- UGT8 (UDP glycosyltransferase 8)
- VEGFB (vascular endothelial growth factor B)
- ZNF137P (zinc finger protein 137, pseudogene)
- ZNF230 (zinc finger protein 230)
- ZNF428 (zinc finger protein 428)
- ZNF492 (zinc finger protein 492)
- ZNF573 (zinc finger protein 573)
- ZNF747 (zinc finger protein 747)
- ZNF768 (zinc finger protein 768)
